BRD-K29395450_PIK-93_SKBR3_3_h_3.33_um
Homo sapiens, Harmonizome dataset LINCS L1000 CMAP Signatures of Differentially Expressed Genes for Small Molecules

Set type: small molecule perturbation
Association: gene-small molecule associations by differential expression of gene following small molecule perturbation
Measurement: gene expression by L1000 assay

Increased expression (28):
ADGRG6, PLA2G15, INPP4B, PEG10, SPP1, CPM, VCAN, TPD52L1, TNS3, TSC22D3, SPON1, XIST, GULP1, 1060P11.3, PACSIN3, TMEM47, RGS5, DES, PLS1, LTBP3, PLOD2, ABCB1, MYRF, NPRL2, LDB3,
GARRE1, ALOX5, GRB7

Decreased expression (34):
- APOD (apolipoprotein D)
- CCND1 (cyclin D1)
- CD58 (CD58 molecule)
- CD59 (CD59 molecule (CD59 blood group))
- CEACAM6 (CEA cell adhesion molecule 6)
- CLTB (clathrin light chain B)
- CST1 (cystatin SN)
- CXCL14 (C-X-C motif chemokine ligand 14)
- DDX3Y (DEAD-box helicase 3 Y-linked)
- EPB41L4B (erythrocyte membrane protein band 4.1 like 4B)
- FCER1A (Fc epsilon receptor Ia)
- FST (follistatin)
- GBP1 (guanylate binding protein 1)
- HMGCS1 (3-hydroxy-3-methylglutaryl-CoA synthase 1)
- HSD17B2 (hydroxysteroid 17-beta dehydrogenase 2)
- IGL (immunoglobulin lambda locus)
- JADE2 (jade family PHD finger 2)
- KLF4 (KLF transcription factor 4)
- KRT14 (keratin 14)
- KRT16 (keratin 16)
- KRT17 (keratin 17)
- KRT5 (keratin 5)
- KRT6A (keratin 6A)
- KRT6B (keratin 6B)
- MSMO1 (methylsterol monooxygenase 1)
- PHLDA1 (pleckstrin homology like domain family A member 1)
- RPS4Y1 (ribosomal protein S4 Y-linked 1)
- RRS1 (regulator of ribosome synthesis 1)
- S100A7 (S100 calcium binding protein A7)
- SCD (stearoyl-CoA desaturase)
- SOX9 (SRY-box transcription factor 9)
- SPRR1A (small proline rich protein 1A)
- SQLE (squalene epoxidase)
- TRIB3 (tribbles pseudokinase 3)
